# MGS187 Murine prim myoblast muscle injury 12h v uninjured GSE38870

Organism: Mus musculus
Source: Enrichr library SysMyo Muscle Gene Sets
Set type: genes differentially expressed in disease samples or models against controls
Resource: http://sys-myo.rhcloud.com/

Up-regulated or higher (300):
GM19831, Fgf8, Obsl1, Amdhd2, Cd300lf, Cdh15, B3gat3, 1700066C05Rik, Shank1, Shisa4, Cdhr2, Itln1, Gm14964, Phgdh, Itgb7, Gm12663, Adamtsl2, Vwa3a, Rmdn3, 4930456L15Rik, Prrt1, Cfap65, Gm6211, Albfm1, Carmil2,
Wnk3, Gigyf1, Msln, Rnf113a1, 3000002C10Rik, Pigo, Elfn2, Cryba2, Ctla2a, Lrrc4b, Ccdc179, Mcemp1, Ilrun, Ces1c, Vpreb1a, Tex44, Hdgfl2, Serp2, 1700037C18Rik, Krt8, Kmt5c, Tmem121, Matn4, Adamts7, Gata5os,
Tgfbr3l, Bspry, Tars1, Adat2, Des, Lins1, Snx20, Pfn3, Peds1, Cyp21a1, Pik3ap1, BC051019, Alox12e, Epcam, Trmt61a, Tbl3, Fam131a, Pcdha10, Fam236e, Fam151a, Scx, Spag17, Tfap2e, Nme4, Hes2,
Crabp2, Yju2, Barx1, Tcstv2c, Hyi, Il17b, Nbas, Map3k6, Saa2, Wdr87, Ager, Ifna9, Magix, Hr, 5730408K05Rik, Slc25a41, Pdx1, Tpsb2, Doc2a, Ccne1, Gjd4, Ltb, Acp6, Pdhx, 4921531P14Rik,
Ocel1, E030030I06Rik, 2310001K24Rik, Apba3, Tff3, Kyat1, Exosc6, Ints15, Hsf1, Mt3, Ston2, Cnmd, Ormdl3, Tgm1, BC025920, Phyhip, 1700029H14Rik, Pygo1, Il1a, 1700088E04Rik, Kpna7, Ocstamp, Adra1a, Plcb2, Cpsf7,
Zfpl1, BC056474, Gjb3, Ntmt1, Gm5914, Ca5a, Acad10, Tekt5, Bpifb1, Wnt6, Jag2, Cabp2, Cngb1, Katnal2, Chtf18, Krt36, Maff, Dlk2, 0610038B21Rik, Fam236f, Dnajb6, Gm5554, C87436, 4933428M09Rik, Tubb3,
1700109H08Rik, Pcsk1n, 1700003E16Rik, Pgs1, Atoh7, Apoa4, Sdsl, Trbj2-1, Ccnq, Tmprss5, Sycn, Fxyd3, Tekt4, Crabp1, Col16a1, Cdk2ap2, Dynlt4, Rrp7a, Hpn, Coxfa4l2, Prl3d1, Dkkl1, Pram1, Cystm1, Diras1,
Sema6c, Zfp219, Eml2, Ccdc187, Pabpn1l, H2-DMb2, Ppp6r1, Rnf126, Ifna5, Cabp4, Pomc, 1110065P20Rik, Pstpip1, Skor1, Igll1, Git1, Tprn, Taf1c, Clip2, Plcd3, Cox8b, Nop14, Slc18a3, Stxbp2, Vsig10l,
2900057B20Rik, Pgf, Tsnaxip1, Mdfi, Tcl1b1, Gpr3, Gm10638, Fbp2, 4930564D02Rik, Sftpc, Gm16201, Myh7, Tescl, N4bp3, Nmur1, Spef1l, Sgsm3, Isoc2b, Lhfpl5, Tex19.2, Zscan2, Defb45, Jpx, Ccl3, Cdc42bpb,
Grin2d, Snapc4, Odad4, Rnf222, Mir425, Grid2ip, Drc2, Mdk, Pi4kb, Bmp1, Prodh2, 1700123K08Rik, Scarf1, Crybb1, Cby2, Lamtor4, Galnt14, Tsks, Pou5f1, Syt17, Vsig2, Saa3, Caly, Prf1, Nnat,
Mrm3, Cisd3, Slit1, Tmem252, Safb, Mb, 4930568G15Rik, Ky, Opalin, Armc10, Klk1b4, Trappc6a, Kcnn3, Upk3a, Pla2g2e, Tmem63b, Fip1l1, Dcaf15, Actn3, Arhgap10, 1700067K01Rik, Slc15a3, Spsb2, Foxb2, Clcn2,
Tjp3, Nfkb2, Krt15, Vat1l, Smim45, Frat1, Krt18, Mbd3, Npm3-ps1, Mef2b, Aamp, Jsrp1, Il21r, Ndc80, Dppa5a, Rsph1, Ccdc61, Armc2, Amhr2, Apom, Tnnc1, Gm4850, Pkd1l2, Pcdhb2, Zfp389

Study: GSE38870
